# procyclidine-3330

Organism: Homo sapiens
Source: Harmonizome dataset CMAP Signatures of Differentially Expressed Genes for Small Molecules
Set type: small molecule perturbation
Association: gene-small molecule associations by differential expression of gene following small molecule perturbation
Measurement: gene expression by microarray

Increased expression (99):
- BMP6 (bone morphogenetic protein 6)
- SNHG14 (small nucleolar RNA host gene 14)
- ELSPBP1 (epididymal sperm binding protein 1)
- ST6GAL1 (ST6 beta-galactoside alpha-2,6-sialyltransferase 1)
- ZC3H7B (zinc finger CCCH-type containing 7B)
- SH3BP2 (SH3 domain binding protein 2)
- TMEM176B (transmembrane protein 176B)
- ZNF532 (zinc finger protein 532)
- WNT2B (Wnt family member 2B)
- VN1R1 (vomeronasal 1 receptor 1)
- CD47 (CD47 molecule)
- PTGDS (prostaglandin D2 synthase)
- STUM (stum, mechanosensory transduction mediator homolog)
- CNTN5 (contactin 5)
- CPB1 (carboxypeptidase B1)
- CLEC11A (C-type lectin domain containing 11A)
- TRMT1 (tRNA methyltransferase 1)
- TRPM2 (transient receptor potential cation channel subfamily M member 2)
- CAMK2B (calcium/calmodulin dependent protein kinase II beta)
- IL2RG (interleukin 2 receptor subunit gamma)
- PLA2G1B (phospholipase A2 group IB)
- SLC35E2A (solute carrier family 35 member E2A (pseudogene))
- FGF2 (fibroblast growth factor 2)
- ATPAF2 (ATP synthase mitochondrial F1 complex assembly factor 2)
- UMOD (uromodulin)
- MAP3K1 (mitogen-activated protein kinase kinase kinase 1)
- TAS2R1 (taste 2 receptor member 1)
- HOXA10 (homeobox A10)
- CEL (carboxyl ester lipase)
- RUNDC3A (RUN domain containing 3A)
- ICAM5 (intercellular adhesion molecule 5)
- LRCH4 (leucine rich repeats and calponin homology domain containing 4)
- LTBP2 (latent transforming growth factor beta binding protein 2)
- FLJ42627 (uncharacterized LOC645644)
- SPAG8 (sperm associated antigen 8)
- IL12RB1 (interleukin 12 receptor subunit beta 1)
- HOXD11 (homeobox D11)
- ZNF423 (zinc finger protein 423)
- TDRD3 (tudor domain containing 3)
- PLP1 (proteolipid protein 1)
- AFF2 (ALF transcription elongation factor 2)
- CHRNA10 (cholinergic receptor nicotinic alpha 10 subunit)
- TM4SF1 (transmembrane 4 L six family member 1)
- PER1 (period circadian regulator 1)
- CACNB1 (calcium voltage-gated channel auxiliary subunit beta 1)
- TECPR2 (tectonin beta-propeller repeat containing 2)
- ZNF76 (zinc finger protein 76)
- SOX3 (SRY-box transcription factor 3)
- KIR2DS1 (killer cell immunoglobulin like receptor, two Ig domains and short cytoplasmic tail 1)
- RIN3 (Ras and Rab interactor 3)
- DMBT1 (deleted in malignant brain tumors 1)
- LINC00597 (long independently transcribed non-coding RNA 597)
- GAD1 (glutamate decarboxylase 1)
- SLC24A1 (solute carrier family 24 member 1)
- RAC2 (Rac family small GTPase 2)
- PRKG2 (protein kinase cGMP-dependent 2)
- DOCK9 (dedicator of cytokinesis 9)
- COL4A3 (collagen type IV alpha 3 chain)
- SLC52A1 (solute carrier family 52 member 1)
- TRPM3 (transient receptor potential cation channel subfamily M member 3)
- HR (HR lysine demethylase and nuclear receptor corepressor)
- IRF8 (interferon regulatory factor 8)
- MAFF (MAF bZIP transcription factor F)
- WHRN (whirlin)
- PLXNB3 (plexin B3)
- AP2A2 (adaptor related protein complex 2 subunit alpha 2)
- HAP1 (huntingtin associated protein 1)
- CD70 (CD70 molecule)
- TMEM63A (transmembrane protein 63A)
- LEPR (leptin receptor)
- ZC3H13 (zinc finger CCCH-type containing 13)
- MYF5 (myogenic factor 5)
- AJAP1 (adherens junctions associated protein 1)
- SDC2 (syndecan 2)
- CNTNAP2 (contactin associated protein 2)
- TAC3 (tachykinin precursor 3)
- CES3 (carboxylesterase 3)
- H2BC11 (H2B clustered histone 11)
- TBXA2R (thromboxane A2 receptor)
- TPMT (thiopurine S-methyltransferase)
- SPOCK2 (SPARC (osteonectin), cwcv and kazal like domains proteoglycan 2)
- PKNOX2 (PBX/knotted 1 homeobox 2)
- RND1 (Rho family GTPase 1)
- ITGA3 (integrin subunit alpha 3)
- SLC1A4 (solute carrier family 1 member 4)
- LDB3 (LIM domain binding 3)
- TRPM8 (transient receptor potential cation channel subfamily M member 8)
- ERG28 (ergosterol biosynthesis 28 homolog)
- CHRNA9 (cholinergic receptor nicotinic alpha 9 subunit)
- RPS11 (ribosomal protein S11)
- ZNF287 (zinc finger protein 287)
- CHRNA6 (cholinergic receptor nicotinic alpha 6 subunit)
- LMF2 (lipase maturation factor 2)
- QTGAL (queuosine-tRNA galactosyltransferase)
- NFATC1 (nuclear factor of activated T cells 1)
- KCNIP1 (potassium voltage-gated channel interacting protein 1)
- RGS20 (regulator of G protein signaling 20)
- REEP2 (receptor accessory protein 2)
- UCN (urocortin)

Decreased expression (97):
- ALPK1 (alpha kinase 1)
- ANP32A-IT1 (ANP32A intronic transcript 1)
- AP1G2 (adaptor related protein complex 1 subunit gamma 2)
- ARHGDIG (Rho GDP dissociation inhibitor gamma)
- ARMCX2 (armadillo repeat containing X-linked 2)
- B3GALT4 (beta-1,3-galactosyltransferase 4)
- B3GNT2 (UDP-GlcNAc:betaGal beta-1,3-N-acetylglucosaminyltransferase 2)
- B3GNT3 (UDP-GlcNAc:betaGal beta-1,3-N-acetylglucosaminyltransferase 3)
- BAK1 (BCL2 antagonist/killer 1)
- BMP4 (bone morphogenetic protein 4)
- BPGM (bisphosphoglycerate mutase)
- CABYR (calcium binding tyrosine phosphorylation regulated)
- CCDC121 (coiled-coil domain containing 121)
- CLN6 (CLN6 transmembrane ER protein)
- COPZ2 (coat protein complex I subunit zeta 2)
- CTNNBIP1 (catenin beta interacting protein 1)
- CWF19L1 (CWF19 like cell cycle control factor 1)
- CYP4F12 (cytochrome P450 family 4 subfamily F member 12)
- DAPP1 (dual adaptor of phosphotyrosine and 3-phosphoinositides 1)
- DCAF16 (DDB1 and CUL4 associated factor 16)
- DCUN1D2 (defective in cullin neddylation 1 domain containing 2)
- EIF2S3 (eukaryotic translation initiation factor 2 subunit gamma)
- ELOVL4 (ELOVL fatty acid elongase 4)
- ENO3 (enolase 3)
- EPHX2 (epoxide hydrolase 2)
- ERCC4 (ERCC excision repair 4, endonuclease catalytic subunit)
- F3 (coagulation factor III, tissue factor)
- FILIP1L (filamin A interacting protein 1 like)
- GATC (glutamyl-tRNA amidotransferase subunit C)
- GINS4 (GINS complex subunit 4)
- GLRX (glutaredoxin)
- GNAZ (G protein subunit alpha z)
- GTF2H3 (general transcription factor IIH subunit 3)
- GUSBP3 (GUSB pseudogene 3)
- H4C6 (H4 clustered histone 6)
- HIRA (histone cell cycle regulator)
- HOXA4 (homeobox A4)
- IFT22 (intraflagellar transport 22)
- IQSEC2 (IQ motif and Sec7 domain ArfGEF 2)
- KCNK12 (potassium two pore domain channel subfamily K member 12)
- KLF7 (KLF transcription factor 7)
- KLHL25 (kelch like family member 25)
- KMT5A (lysine methyltransferase 5A)
- LGALS3BP (galectin 3 binding protein)
- LRP2 (LDL receptor related protein 2)
- LRRC37A3 (leucine rich repeat containing 37 member A3)
- LSM14B (LSM family member 14B)
- LYRM9 (LYR motif containing 9)
- LZTS3 (leucine zipper tumor suppressor family member 3)
- MBNL3 (muscleblind like splicing regulator 3)
- MBTD1 (mbt domain containing 1)
- METTL8 (methyltransferase 8, tRNA N3-cytidine)
- MMP2 (matrix metallopeptidase 2)
- MVD (mevalonate diphosphate decarboxylase)
- MYO1F (myosin IF)
- NDUFAF7 (NADH:ubiquinone oxidoreductase complex assembly factor 7)
- NOCT (nocturnin)
- NPIPB3 (nuclear pore complex interacting protein family member B3)
- OAS3 (2'-5'-oligoadenylate synthetase 3)
- OPA3 (outer mitochondrial membrane lipid metabolism regulator OPA3)
- OSMR (oncostatin M receptor)
- PCDHGB5 (protocadherin gamma subfamily B, 5)
- PHACTR4 (phosphatase and actin regulator 4)
- PIGQ (phosphatidylinositol glycan anchor biosynthesis class Q)
- PRRG4 (proline rich and Gla domain 4)
- RAB3D (RAB3D, member RAS oncogene family)
- RALGPS2 (Ral GEF with PH domain and SH3 binding motif 2)
- RELB (RELB proto-oncogene, NF-kB subunit)
- ROBO1 (roundabout guidance receptor 1)
- RPGRIP1L (RPGRIP1 like)
- RUNDC3B (RUN domain containing 3B)
- S100A2 (S100 calcium binding protein A2)
- SETD1A (SET domain containing 1A, histone lysine methyltransferase)
- SFT2D2 (SFT2 domain containing 2)
- SMPDL3B (sphingomyelin phosphodiesterase acid like 3B)
- SPRYD7 (SPRY domain containing 7)
- STAG3 (STAG3 cohesin complex component)
- STAG3L1 (STAG3 cohesin complex component like 1 (pseudogene))
- SUZ12P1 (SUZ12 pseudogene 1)
- SYBU (syntabulin)
- TENT5C (terminal nucleotidyltransferase 5C)
- TGFB1I1 (transforming growth factor beta 1 induced transcript 1)
- TMEM209 (transmembrane protein 209)
- ULBP2 (UL16 binding protein 2)
- VEGFB (vascular endothelial growth factor B)
- VIPR1 (vasoactive intestinal peptide receptor 1)
- WDR25 (WD repeat domain 25)
- WDR33 (WD repeat domain 33)
- XRCC2 (X-ray repair cross complementing 2)
- ZBTB44 (zinc finger and BTB domain containing 44)
- ZBTB48 (zinc finger and BTB domain containing 48)
- ZFHX2 (zinc finger homeobox 2)
- ZNF329 (zinc finger protein 329)
- ZNF586 (zinc finger protein 586)
- ZNF652 (zinc finger protein 652)
- ZNF669 (zinc finger protein 669)
- ZNF721 (zinc finger protein 721)
